Transcriptome Prmt5-Deficient Control Activated GSE120309 1
Mus musculus, Enrichr library RNAseq Automatic GEO Signatures Mouse

Study: GSE120309
Set type: genes differentially expressed between conditions of a GEO RNA-seq study

Up-regulated or higher (250):
Aaas, Abhd4, Acad8, Acot2, Adcy6, Adipoq, Ago4, Agpat4, Ak1, Akap12, Aldh4a1, Ap4m1, App, Arhgap5, Arl13b, Arrdc2, As3mt, Ass1, Baiap2, Bax, Bbc3, BC005624, Bckdhb, Bloc1s2, Bmp1,
Bsdc1, Capn2, Carhsp1, Ccng1, Cd200, Cd300lf, Cd38, Cd81, Cdc42bpg, Cdk17, Cdkn1a, Cep170b, Cibar1, Ckmt1, Clip2, Cnksr3, Cnpy3, Col27a1, Col2a1, Commd3, Coq6, Cpne1, Cpne2, Crebzf, Crip2,
Cstf2t, Ctsd, Cxcr3, Cyfip1, Dab2ip, Dact3, Dcaf4, Ddias, Ddit4l, Ddx23, Cr2, Dennd2c, Depdc5, Dffb, Dglucy, Dhrs3, Dhx35, Dnm1, Dtx4, Dync2i1, Eda2r, Eef2k, Eeig2, Ei24, Eid1,
Eif4b, Eif4enif1, Enc1, Eng, Enpep, Epha2, Ephx1, Ercc5, Erdr1x, Espn, Exoc3l2, Exoc4, Fam167a, Fam234b, Fbxl20, Fbxl5, Fcgbpl1, Fhip1b, Fkbp10, Fndc1, Fpgt, Gas2l1, Gask1b, Gbp3, Gbp5,
Gm17022, GM28285, Gm45186, Gna11, Gna15, Gne, Grb10, Grhl3, Gstt1, Gstt3, Gtf3c1, Gtse1, H2aj, Hdac4, Heyl, Hmcn2, Hmgcll1, Homer3, Ift57, Ift70a1, Il7r, Inka2, Iscu, Itm2a, Rbp2,
Khdc3, Kif13b, Kifc1, Klhl26, Klhl8, Krt15, Krt17, Ksr1, Lancl1, Ldhb, Lemd2, Lrrc1, Lrrc28, Lxn, Map3k9, Mcam, Mdm2, Mettl16, Mettl6, Mgmt, Micall2, Mkrn1, Mmp15, Mpeg1, Mterf1a,
Mtrf1l, Myh10, Myo1g, Ncbp3, Nectin1, Nectin4, Nfkbia, Niban3, Nlrp1a, P4htm, Pamr1, Pard6g, Pde3b, Pdgfa, Perp, Pex39, Phf20, Phlda3, Pierce1, Pik3cd, Plcd3, Plekha7, Plk2, Plod2, Pmm1,
Poglut1, Prdm5, Pros1, Prpf3, Prrg4, Prss56, Psrc1, Pgf, Ptk7, Ptpn22, R3hcc1l, Rap2a, Rarg, Rasl10a, Rev1, Rgs12, Rgs9bp, Rin2, Ripk4, Rnf40, Robo3, Rpusd4, Rubcn, Rxylt1, Sart3,
Scarb2, Scn3a, Scn3b, Scn4b, Selenoo, Serpine2, Sesn2, Sh2b1, Slc19a2, Slc2a4, Slc35e4, Snrnp200, Sntg2, Spef1, St14, Stard10, Stard5, Stom, Sulf2, Svop, Sytl1, Tbc1d2, Tbxa2r, Terf2, Tex15,
Tifa, Tmem43, Tnfaip3, Tnfrsf10b, Tnfrsf18, Tnfrsf26, Tnip3, Trim66, Trio, Tsen54, Tsku, Tstd1, Ttc28, Usp11, Vim, Vopp1, Wdr91, Wnt3, Wrap73, Zfp365, Zfp456, Zfp750, Zfp874a, Zmat3, Zscan18

Down-regulated or lower (250):
Knstrn Pigt Slc39a4 Timm21 Asl Atp8a1 Ppm1m Atp2a2 Nrm Cdk10 Phyhd1 Fkbp2 Panx1 Tmem260 Pts Nfxl1 Slc7a5 Derl3 Trabd Surf4 Efcab11 Emc10 Vps8 Ddx11 Txndc5
Tcf19 Mmab Ide H2-Q7 Dhrs4 Slc7a1 Strada Fbxl6 H2-Q6 Eaf2 Cd79a Spata24 Elovl6 Pglyrp2 Ftl1 Zfp280b Spcs3 Pomgnt1 Morf4l2 Vwa8 Csad Kcnk5 Lta Atp2a3 Gmppa
Piwil2 Adpgk Dhx38 Mettl26 Gstm4 Acadvl Eif1 Mrpl20 H2-Oa Rad54l Rufy3 Tmem147 H2-Q5 Mfng Csprs Dhrs1 Bcam Fahd2a Htra2 Ttc7 Icam2 H2-K1 Timmdc1 Slc25a10 Hspa5
Pfas Phf10 Isyna1 Tmem164 Sdf2l1 Ptgir Rogdi Naxd Tinf2 Mblac2 Dennd3 Surf1 Preb Taf15 Dap Vps25 Papln Il12rb1 Scamp4 Carnmt1 Rnaseh2c Mpnd Stk40 Enam Ssr3
H2-D1 Pdia6 Dcaf17 Prmt5 Acly Zcwpw1 Donson Slc35b1 Camkk2 Spcs2 Sapcd2 Aldh18a1 Timm10b Tecr Txnrd3 Bckdk Mettl27 Slc2a6 Arl6ip4 S1pr3 Tm7sf2 Lst1 G6pdx Kcnab2 Slc30a7
Dpy19l1 Os9 Bhlha15 Nsun4 G6pc3 Cdk9 Psen2 Pglyrp1 Plpp5 Papola Nabp1 Cbx7 Slc52a2 Hsd17b8 Tsnax Slc15a3 Gas2 Galns Adgrl1 Gcsam Cdkn3 Amdhd2 Slc33a2 Apeh Shisa5
Ier2 Fam98a Trmt2b Ssr4 Itpr2 Echdc3 Cep15 B3glct Lman1 Hmbs Cd180 Xpo4 Clec2i Ythdc2 Traf3ip3 Tspan32 Lrp8 Nsdhl Zfp36l2 Slc16a6 Slfn10 Jak3 Gmppb Scd2 Lck
Slc16a10 Haghl Creld2 Sec61a1 Pgghg Scd1 Dpm1 Tmsb10 Fdxr Thoc6 Bcat1 Man2a1 Gpt2 Serhl Extl1 Egr1 Hspa13 Trmt6 Pnkp Zdhhc2 Rsph3b Slc19a1 Dhcr7 Rnf5 B2m
Tbc1d10c Pi4k2b H2-Eb2 Zranb2 Abcc4 Mcph1 Recql Egfl7 Ddx17 Itgb3bp Lss Srebf1 Dnajc3 Tuba4a Sfxn5 Isoc2a Dnase2a Ahsa2 Nes Sspo Ccne1 Tnfrsf1b Srpra Stub1 Cd96
Ngrn Manf Ifrd2 Kptn Fkbp3 Endou Mrnip Antkmt Gpr108 Pdzd11 Nop56 Vars2 Chac1 Tmem254 Ssr1 Pus7 Tnf Insig1 Plcxd2 Chpf Tm6sf1 Mpdu1 S1pr2 Pycr1 Atf4
